Gene set: CPC013 HA1E 6H-s1216-10.0
Species: Homo sapiens
Database: Enrichr library LINCS L1000 Chem Pert
Set type: genes differentially expressed after treatment with a drug or compound
Resource: https://clue.io/

Up-regulated or higher (88):
ABI2, AGER, AHCYL2, ALOX5AP, ANAPC5, APOA1, AQP9, ARHGAP19, ATOSB, ATP6V0E1, ATP6V1F, B9D1, CADM4, CASQ2, CAT, CCDC7, CEP72, CLCNKB, CLOCK, COL4A1, CPNE3, CTBP2, CYP1A2, CYP2R1, DIMT1,
DPF2, DPP4, ECPAS, EPS15, ERG28, ETF1, EZR, FERMT2, FGFR3, FKBP1A, HSPG2, HUNK, IER3IP1, IGLL1, IL16, IL6ST, INO80B, IREB2, IRF1, ITGB3, ITGBL1, KAT8, KCNQ2, KIF22, KLK13,
L1CAM, LAMP2, LAT2, LIMCH1, MAPKBP1, MRPL24, MSX1, NARS1, NOS2, NPAS1, NR0B1, NR0B2, NRF1, NRTN, NRXN3, OR10J1, OSBPL7, PCLAF, PIGF, PPFIA1, PPIB, PPID, PRNP, PTPRC, RALBP1,
RENBP, SEC63, SHTN1, ST8SIA3, SYNRG, TGFB2, TGFB3, TP53AIP1, UMOD, WFDC8, XK, ZFAND5, ZNF407

Down-regulated or lower (119):
ABAT, ABCA2, ABCA5, ABCC2, ADAM10, ADAMTS2, ADCY2, ADM, AGPAT4, AICDA, AIMP2, ALDOA, ALX3, AMDHD2, AOX1, AP3S2, AQP1, ARHGAP25, ARID5B, ARIH2, ARL4D, ASGR2, ASMT, ATPAF2, ATXN3L,
BBX, BLK, CAMK1G, CAPZB, CARMIL1, CASP3, CBX3, CCDC25, CCHCR1, CCKAR, CCN2, CD84, CDC25B, CEACAM5, CEACAM6, CEBPE, CENPM, CEP83, CHI3L1, CHIC2, CLEC1B, CLP1, COL8A1, COL9A2, CRBN,
CTRL, CYLD, CYP2A7, DDX3X, DHRS2, DNAJA3, DYNC2LI1, EED, EGFR, EIF4A1, ELAC1, ELF5, FBXL12, FBXO38, FDFT1, FFAR2, FOXG1, GBX2, GET1, GNPDA1, GP2, GPC4, GPR37, GYPA, HADHA,
HAS1, HLA-DRA, HPRT1, HROB, ICAM1, IGFBP3, IKBKE, ITGB3BP, JADE2, JMJD6, KAT6A, KLHL21, LYRM1, MAPKAPK2, NALF2, NMT1, NNT, NOSIP, NUS1P3, OXA1L, P4HTM, PHGDH, PSMC6, PSMD9, PSPH,
PTK2B, PUDP, PVRIG, RAB11B, RECK, RHOV, RPN1, SGCB, SH3BP5, SKIC2, SLC25A14, SMNDC1, SORBS3, SQOR, STAT3, STAT5B, TCERG1, TMCO1, ZNF586
